PABPN1
Homo sapiens, CM4AI KOLF21J CRISPRi Gene Perturbation Atlas, Harmonizome

Up-regulated genes (234):
ACAN, ACP4, ADAD2, ADGRE3, AMY2B, ANKRD30B, APBA2, APOBEC3H, APOBEC4, AREL1, ARMCX5-GPRASP2, ASB5, ASGR2, ATG4A, ATR, B3GNT9, BASP1, BHMT2, BIN2, BTNL9, C11orf91, C16orf78, C2CD2L, C3orf49, CACNA2D4,
CACNG3, CAMK2A, CAPSL, CARD16, CCDC57, CCL17, CCNA1, CCR1, CD68, CD79A, CDH10, CDS2, CEACAM19, CELA3A, CEP112, CEP295NL, CFAP47, CHRNA6, CIMIP6, CLEC20A, CLIP4, CMKLR1, CMTR2, COL15A1, COL17A1,
CSRP1, DAND5, DCAF4L1, DDX11, DEFB127, DEPDC4, DIO1, DMBX1, DNAJB7, DNAJC14, DOK7, DYNC1I1, ECPAS, EFNB2, EIF3G, EMB, EREG, F2RL3, FAIM2, FAM209A, FAM24B, FBXO47, FCRL5, FITM1, FMR1NB,
FXYD2, GABRG1, GARRE1, GBX1, GDF7, GFAP, GFRA3, GLIPR1L1, GLUD2, GNG8, GNGT2, GPR55, GPR78, GREP1, GSTA2, GUCY2C, H2BC17, H3C13, H4C16, HSD11B1, HTR4, IFNE, IGFBP7, IL12A, IQUB,
IRX1, ITFG1, ITGA10, IZUMO1R, KASH5, KCNA5, KCNK3, KIAA0408, KPNB1, LAMB1, LBHD1, LDHC, LGALS14, LGALS7B, LILRB3, LIX1, LMNTD1, LRFN2, LRRC15, LRRC32, LRRC74A, LST1, LTB, MAMLD1, MAPKAPK2,
MED4, MMP20, MMP27, MPZ, MS4A4E, MT1X, MYO5A, MYOM3, MZT2A, NAA11, NMUR2, NOTO, NOTUM, NPIPA3, NPPA, NRAS, NRN1, OR6A2, OVCH1, OXER1, PAX8, PCARE, PCDHB7, PCDHGC4, PDCL2,
PDE1B, PDE6C, PDXDC1, PIWIL1, PJA2, PKP1, PLVAP, PNLIPRP2, PNPLA1, POSTN, PRDM16, PRSS36, PTH1R, PTK6, RAX, RBM44, RBM45, RETREG3, REV1, RIBC1, RNF222, ROPN1B, S100G, SACK1A, SCUBE2,
SDSL, SEPTIN14, SETD5, SHISA3, SIX3, SLC17A6, SLC25A16, SLC5A11, SMIM22, SMIM43, SPINK13, ST18, SYNDIG1L, TACR2, TAPBPL, TAS2R1, TAS2R60, TAT, TCF20, TENM3, TEX13D, TF, THEM5, TIMP1, TMA7B,
TMED4, TMED6, TMEM114, TMEM217, TMEM222, TMEM71, TMEM81, TNFSF11, TP53AIP1, TRADD, TRIM17, TRIM55, TRIM77, TRPC7, TTLL10, UGT2A1, UNC13C, UPP2, VAMP5, VEGFD, VIT, WEE2, XNDC1N, ZAR1, ZAR1L,
ZBTB42, ZC2HC1B, ZNF236, ZNF436, ZNF467, ZNF804A, ZNF804B, ZNF829, ZNF99
